Organism: Homo sapiens
Source: Enrichr library Diabetes Perturbations GEO 2022
Set type: genes differentially expressed in disease samples or models against controls
Resource: https://appyters.maayanlab.cloud/#/Gene_Expression_T2D_Signatures

Up-regulated or higher (138):
- TACSTD2 (tumor associated calcium signal transducer 2)
- LDOC1 (LDOC1 regulator of NFKB signaling)
- FAM124B (family with sequence similarity 124 member B)
- KCNA10 (potassium voltage-gated channel subfamily A member 10)
- PIP (prolactin induced protein)
- THEMIS (thymocyte selection associated)
- NR5A2 (nuclear receptor subfamily 5 group A member 2)
- MYH4 (myosin heavy chain 4)
- CNGA1 (cyclic nucleotide gated channel subunit alpha 1)
- CDC25C (cell division cycle 25C)
- MC5R (melanocortin 5 receptor)
- TNFSF18 (TNF superfamily member 18)
- PLB1 (phospholipase B1)
- TNIP3 (TNFAIP3 interacting protein 3)
- COL6A6 (collagen type VI alpha 6 chain)
- SPP2 (secreted phosphoprotein 2)
- GDF15 (growth differentiation factor 15)
- IL20RB (interleukin 20 receptor subunit beta)
- ZAR1L (zygote arrest 1 like)
- IL10 (interleukin 10)
- SRY (sex determining region Y)
- TSPAN8 (tetraspanin 8)
- RNF183 (ring finger protein 183)
- PAH (phenylalanine hydroxylase)
- ATP6V1E2 (ATPase H+ transporting V1 subunit E2)
- CNGB3 (cyclic nucleotide gated channel subunit beta 3)
- MMP8 (matrix metallopeptidase 8)
- SYNC (syncoilin, intermediate filament protein)
- LHX3 (LIM homeobox 3)
- SLC22A12 (solute carrier family 22 member 12)
- SPRR1A (small proline rich protein 1A)
- CRYGA (crystallin gamma A)
- CABS1 (calcium binding protein, spermatid associated 1)
- TG (thyroglobulin)
- TREML1 (triggering receptor expressed on myeloid cells like 1)
- VMO1 (vitelline membrane outer layer 1 homolog)
- CCR7 (C-C motif chemokine receptor 7)
- TRPM8 (transient receptor potential cation channel subfamily M member 8)
- CLDN8 (claudin 8)
- S100Z (S100 calcium binding protein Z)
- S100A8 (S100 calcium binding protein A8)
- ZSWIM2 (zinc finger SWIM-type containing 2)
- RAB44 (RAB44, member RAS oncogene family)
- INSL3 (insulin like 3)
- AKNAD1 (AKNA domain containing 1)
- CCR6 (C-C motif chemokine receptor 6)
- CHRNA6 (cholinergic receptor nicotinic alpha 6 subunit)
- TRPV1 (transient receptor potential cation channel subfamily V member 1)
- FOXQ1 (forkhead box Q1)
- LIPC (lipase C, hepatic type)
- VRTN (vertebrae development associated)
- TNFRSF17 (TNF receptor superfamily member 17)
- TAC4 (tachykinin precursor 4)
- ACSM4 (acyl-CoA synthetase medium chain family member 4)
- MUC2 (mucin 2, oligomeric mucus/gel-forming)
- GPR152 (G protein-coupled receptor 152)
- CCT6B (chaperonin containing TCP1 subunit 6B)
- CTSE (cathepsin E)
- EFCAB8 (EF-hand calcium binding domain 8)
- MMP25 (matrix metallopeptidase 25)
- S100A9 (S100 calcium binding protein A9)
- CRACR2A (calcium release activated channel regulator 2A)
- ILDR1 (immunoglobulin like domain containing receptor 1)
- B3GNT4 (UDP-GlcNAc:betaGal beta-1,3-N-acetylglucosaminyltransferase 4)
- SLC24A1 (solute carrier family 24 member 1)
- STAT4 (signal transducer and activator of transcription 4)
- F2 (coagulation factor II, thrombin)
- PPL (periplakin)
- RFX8 (regulatory factor X8)
- ERP27 (endoplasmic reticulum protein 27)
- MBL2 (mannose binding lectin 2)
- PRR32 (proline rich 32)
- PLA2G4F (phospholipase A2 group IVF)
- GPX6 (glutathione peroxidase 6)
- MORN3 (MORN repeat containing 3)
- PAX5 (paired box 5)
- TMPRSS3 (transmembrane serine protease 3)
- TMEM88 (transmembrane protein 88)
- PADI6 (peptidyl arginine deiminase 6)
- MEP1A (meprin A subunit alpha)
- GRP (gastrin releasing peptide)
- NRTN (neurturin)
- BPIFB3 (BPI fold containing family B member 3)
- IFITM5 (interferon induced transmembrane protein 5)
- CD177 (CD177 molecule)
- ZSCAN10 (zinc finger and SCAN domain containing 10)
- CNGB1 (cyclic nucleotide gated channel subunit beta 1)
- ALOX12B (arachidonate 12-lipoxygenase, 12R type)
- RBP3 (retinol binding protein 3)
- AQP3 (aquaporin 3 (Gill blood group))
- SULT6B1 (sulfotransferase family 6B member 1)
- TRIP13 (thyroid hormone receptor interactor 13)
- IZUMO1 (izumo sperm-oocyte fusion 1)
- GUCA1A (guanylate cyclase activator 1A)
- CAMP (cathelicidin antimicrobial peptide)
- SHOX2 (SHOX homeobox 2)
- SOX15 (SRY-box transcription factor 15)
- UBD (ubiquitin like modifier D)
- DNAH3 (dynein axonemal heavy chain 3)
- IL27 (interleukin 27)
- EFCAB11 (EF-hand calcium binding domain 11)
- MYLK2 (myosin light chain kinase 2)
- RPL3L (ribosomal protein L3 like)
- CFI (complement factor I)
- OBP2A (odorant binding protein 2A)
- CD300C (CD300c molecule)
- PRG2 (proteoglycan 2, pro eosinophil major basic protein)
- MC3R (melanocortin 3 receptor)
- CLCA2 (chloride channel accessory 2)
- IGSF5 (immunoglobulin superfamily member 5)
- TMEM239 (transmembrane protein 239)
- POU4F2 (POU class 4 homeobox 2)
- CAPN9 (calpain 9)
- CDHR2 (cadherin related family member 2)
- SPATA19 (spermatogenesis associated 19)
- HTR4 (5-hydroxytryptamine receptor 4)
- FGF20 (fibroblast growth factor 20)
- PRSS33 (serine protease 33)
- PRSS55 (serine protease 55)
- ACCSL (1-aminocyclopropane-1-carboxylate synthase homolog (inactive) like)
- MUSTN1 (musculoskeletal, embryonic nuclear protein 1)
- GRM6 (glutamate metabotropic receptor 6)
- TFAP2D (transcription factor AP-2 delta)
- EPS8L1 (EPS8 signaling adaptor L1)
- SLC1A7 (solute carrier family 1 member 7)
- LILRA6 (leukocyte immunoglobulin like receptor A6)
- RGS13 (regulator of G protein signaling 13)
- UNC5CL (unc-5 family C-terminal like)
- SMLR1 (small leucine rich protein 1)
- ZG16 (zymogen granule protein 16)
- SMIM9 (small integral membrane protein 9)
- SCGB1C1 (secretoglobin family 1C member 1)
- MAGIX (MAGI family member, X-linked)
- P2RX1 (purinergic receptor P2X 1)
- IL1RN (interleukin 1 receptor antagonist)
- DRD3 (dopamine receptor D3)
- MCM10 (minichromosome maintenance 10 replication initiation factor)
- PNMT (phenylethanolamine N-methyltransferase)

Down-regulated or lower (151):
ACP5, ADH7, AKR1D1, ALDH3A1, AMBN, AMELX, APOC4, APOM, ARL9, ASMT, ATP8B4, BCL2L15, BCL3, C3, CAPN11, CCKAR, CCL20, CCL24, CCNA1, CD5L, CD7, CFAP221, CFAP58, CKM, CLDN2,
CLDN7, CLDND2, CNKSR1, CPB2, CSF3, DLK1, DRC12, DRD4, DSPP, DUOXA1, DUSP2, EGR2, EGR3, ELOVL3, ENAM, F2RL2, FANCD2OS, FCRL6, FIGLA, FMO3, FOXA1, FUT7, GALNT5, GCM1, GCSAM,
GDF3, GHRHR, GLIPR1L2, GLP1R, GLRA1, GPD1, GRIN3B, GRPR, HENMT1, HGFAC, HMGA2, HNF1A, HOXD11, HSH2D, IBSP, IGF2BP1, INHBE, IRX3, KLHL41, KRT15, LMOD2, LPAR5, LRRC66, LRRD1, LVRN,
LY9, LYPD5, MAB21L2, MC1R, MEIOB, MGARP, MMP13, MSS51, MUC13, MUC20, MUC4, MUC5AC, MYL3, NHLRC4, NRK, NT5C1A, NUTM1, OTOG, OXGR1, OXT, P2RX2, PGLYRP2, PIK3C2G, PKD1L1, PLA2G2D,
PRSS8, PSAPL1, PTGDR2, RAX, RIBC2, S100A7A, SACK1G, SCGB1A1, SCNN1B, SCNN1G, SDF2L1, SERPINB11, SIM2, SLA2, SLC10A5, SLC5A12, SLC67A2, SLC6A2, SLC6A4, SPATA18, SPIC, SPINK4, SRMS, SSTR2, SYCP1,
TAT, TDRD1, TDRD12, TEX12, TEX29, TFAP2E, THAP8, TMEM174, TMEM212, TNFSF11, TNFSF15, TNNC2, TNS4, TRAT1, TREH, TRPM5, TSPAN1, TSSK2, TYR, UBASH3A, UCN2, UGT1A8, VSX2, ZBBX, ZBED6,
ZSCAN5B

Gene set: GSE149468 Fasting-8Hrs Mm OlfactoryBulb
Study: GSE149468
